# TCS 1102

Organism: Homo sapiens
Source: Enrichr library Proteomics Drug Atlas 2023
Set type: proteins whose abundance changes after treatment with a compound
Resource: https://www.nature.com/articles/s41587-022-01539-0

Up-regulated or higher (146):
PSMG3, ZNF35, GATD1, PDGFC, IGFBP6, TAF9B, NIBAN1, ADM, ABCB4, BOLA3, MYH3, SGMS2, STMN3, PPP1R12B, ACP1, CLTA, RNF7, SERPINI1, NDRG2, FPGT, UBQLN2, DHRS3, CUEDC2, B9D1, DGKE,
MAPDA, VPS13A, ZNF142, MCFD2, POLE3, RABEP2, ERH, RPL23, ABHD2, FBXW4, TAF1L, CNTLN, HIKESHI, SRD5A3, RBPJL, MRPL51, UPP1, HAUS1, PMS2, PANK3, ZSCAN29, ZNF12, BAG3, MID1IP1, SOX12,
ASB13, TCEANC2, NMU, UBQLN1, ATP8B2, RITA1, JDP2, BRSK1, EPHX4, ZNF273, ZNF335, TMEM161B, PHF19, PDP2, RPL36A, ARL4C, ZNF805, DNAAF2, PFDN5, ZNF367, NAPEPLD, ELOB, ZNF711, TOMM5, TM7SF3,
ZMYM5, TASP1, ABHD17C, COX6B1, MYL3, SLC43A2, PRRX2, WDR76, DOLK, DOHH, SLC16A6, STX1A, PIGX, FTL, SLC44A2, FTH1, FUT1, ASTE1, TMC5, COQ9, SERINC5, ATXN7L3, SYTL2, FAM135B, NME6,
ZDHHC8, NDUFA5, DUSP4, CEP72, CYP24A1, ADGRF1, FBXW2, TIMM10B, LRP5, ATOX1, ANTKMT, SF3B5, YAE1, DYNLRB1, ERP29, MIDN, PSMB9, FBXL16, RPL26, NRP1, POLR2L, MLPH, RPL34, CNTN1, NAIF1,
RABIF, IFIH1, MROH6, ELK4, CYP51A1, PIGW, PCSK6, MRPL53, HCFC2, FAN1, FLYWCH1, RTN4RL2, FAM241B, TIPIN, KLF13, BORCS6, N4BP2, DENND5A, CYBRD1, RPE, SPEG

Down-regulated or lower (147):
- FAM117A (family with sequence similarity 117 member A)
- IFT70B (intraflagellar transport 70B)
- PKM (pyruvate kinase M1/2)
- RABGGTB (Rab geranylgeranyltransferase subunit beta)
- HYKK (hydroxylysine kinase)
- ZC4H2 (zinc finger C4H2-type containing)
- CDC37 (cell division cycle 37, HSP90 cochaperone)
- LBR (lamin B receptor)
- TAPT1 (transmembrane anterior posterior transformation 1)
- PLK2 (polo like kinase 2)
- MCOLN2 (mucolipin TRP cation channel 2)
- KLHL25 (kelch like family member 25)
- SCAP (SREBF chaperone)
- ZNF729 (zinc finger protein 729)
- ATG101 (autophagy related 101)
- TNFRSF10D (TNF receptor superfamily member 10d)
- APOE (apolipoprotein E)
- COX10 (cytochrome c oxidase assembly factor heme A:farnesyltransferase COX10)
- ETV5 (ETS variant transcription factor 5)
- GRTP1 (growth hormone regulated TBC protein 1)
- FUNDC2 (FUN14 domain containing 2)
- IFT57 (intraflagellar transport 57)
- RNF13 (ring finger protein 13)
- JPT1 (Jupiter microtubule associated homolog 1)
- KLHL26 (kelch like family member 26)
- TRIM7 (tripartite motif containing 7)
- TMEM184C (transmembrane protein 184C)
- ALG2 (ALG2 alpha-1,3/1,6-mannosyltransferase)
- DAP (death associated protein)
- TSPAN3 (tetraspanin 3)
- SHOC2 (SHOC2 leucine rich repeat scaffold protein)
- TMEM184A (transmembrane protein 184A)
- APOB (apolipoprotein B)
- DIPK1A (divergent protein kinase domain 1A)
- NEBL (nebulette)
- MYH2 (myosin heavy chain 2)
- SORT1 (sortilin 1)
- SCD (stearoyl-CoA desaturase)
- SGF29 (SAGA complex associated factor 29)
- TTC8 (tetratricopeptide repeat domain 8)
- CHRD (chordin)
- PIP4P2 (phosphatidylinositol-4,5-bisphosphate 4-phosphatase 2)
- TACSTD2 (tumor associated calcium signal transducer 2)
- CCNQ (cyclin Q)
- YIF1B (Yip1 interacting factor homolog B, membrane trafficking protein)
- NDUFB5 (NADH:ubiquinone oxidoreductase subunit B5)
- TM7SF2 (transmembrane 7 superfamily member 2)
- PWWP2B (PWWP domain containing 2B)
- SLC4A3 (solute carrier family 4 member 3)
- CRTC1 (CREB regulated transcription coactivator 1)
- BNIP2 (BCL2 interacting protein 2)
- TMEM106C (transmembrane protein 106C)
- GSE1 (Gse1 coiled-coil protein)
- NDFIP2 (Nedd4 family interacting protein 2)
- UBE2E2 (ubiquitin conjugating enzyme E2 E2)
- RALGAPA2 (Ral GTPase activating protein catalytic subunit alpha 2)
- RNF145 (ring finger protein 145)
- RGN (regucalcin)
- PRKCB (protein kinase C beta)
- NAGS (N-acetylglutamate synthase)
- NLGN2 (neuroligin 2)
- F10 (coagulation factor X)
- FNTB (farnesyltransferase, CAAX box, subunit beta)
- PEX14 (peroxisomal biogenesis factor 14)
- MARCKSL1 (MARCKS like 1)
- SQLE (squalene epoxidase)
- IGFBP3 (insulin like growth factor binding protein 3)
- LRFN1 (leucine rich repeat and fibronectin type III domain containing 1)
- SAXO6 (stabilizer of axonemal microtubules 6)
- PAH (phenylalanine hydroxylase)
- MAST3 (microtubule associated serine/threonine kinase 3)
- YIF1A (Yip1 interacting factor homolog A, membrane trafficking protein)
- TCTN1 (tectonic family member 1)
- APLP1 (amyloid beta precursor like protein 1)
- USP53 (ubiquitin specific peptidase 53)
- TMEM63A (transmembrane protein 63A)
- DMWD (DM1 locus, WD repeat containing)
- PRKACA (protein kinase cAMP-activated catalytic subunit alpha)
- MRC2 (mannose receptor C-type 2)
- ENO1 (enolase 1)
- XPA (XPA, DNA damage recognition and repair factor)
- HKDC1 (hexokinase domain containing 1)
- BCL6 (BCL6 transcription repressor)
- EGFL7 (EGF like domain multiple 7)
- KCTD18 (potassium channel tetramerization domain containing 18)
- MSMO1 (methylsterol monooxygenase 1)
- DAB2 (DAB adaptor protein 2)
- NTAN1 (N-terminal asparagine amidase)
- ZNF564 (zinc finger protein 564)
- GEM (GTP binding protein overexpressed in skeletal muscle)
- ITGB8 (integrin subunit beta 8)
- ZNF597 (zinc finger protein 597)
- KIAA0586 (KIAA0586)
- NDFIP1 (Nedd4 family interacting protein 1)
- NDE1 (nudE neurodevelopment protein 1)
- AMDHD2 (amidohydrolase domain containing 2)
- MDP1 (magnesium dependent phosphatase 1)
- MARCKS (myristoylated alanine rich protein kinase C substrate)
- NLRC3 (NLR family CARD domain containing 3)
- GALNT13 (polypeptide N-acetylgalactosaminyltransferase 13)
- PIMREG (PICALM interacting mitotic regulator)
- TBC1D12 (TBC1 domain family member 12)
- ALS2CL (ALS2 C-terminal like)
- C1QTNF3 (C1q and TNF related 3)
- COX20 (cytochrome c oxidase assembly factor COX20)
- DPYSL2 (dihydropyrimidinase like 2)
- NCOA1 (nuclear receptor coactivator 1)
- FHL1 (four and a half LIM domains 1)
- TBC1D16 (TBC1 domain family member 16)
- LPIN1 (lipin 1)
- VASN (vasorin)
- RPL30 (ribosomal protein L30)
- HNRNPA2B1 (heterogeneous nuclear ribonucleoprotein A2/B1)
- PPP1R14C (protein phosphatase 1 regulatory inhibitor subunit 14C)
- UBR3 (ubiquitin protein ligase E3 component n-recognin 3)
- TBC1D22A (TBC1 domain family member 22A)
- SMAD1 (SMAD family member 1)
- COMMD5 (COMM domain containing 5)
- ALK (ALK receptor tyrosine kinase)
- ITM2C (integral membrane protein 2C)
- OASL (2'-5'-oligoadenylate synthetase like)
- VCPKMT (valosin containing protein lysine methyltransferase)
- HRAS (HRas proto-oncogene, GTPase)
- SPRED2 (sprouty related EVH1 domain containing 2)
- TJP1 (tight junction protein 1)
- RAB43 (RAB43, member RAS oncogene family)
- SDF2 (stromal cell derived factor 2)
- B4GALT5 (beta-1,4-galactosyltransferase 5)
- ARID5B (AT-rich interaction domain 5B)
- DNM1L (dynamin 1L)
- MYBPC1 (myosin binding protein C1)
- PUF60 (poly(U) binding splicing factor 60)
- QTMAN (queuosine-tRNA mannosyltransferase)
- DIPK1B (divergent protein kinase domain 1B)
- PCLO (piccolo presynaptic cytomatrix protein)
- PRDM2 (PR/SET domain 2)
- PDIA4 (protein disulfide isomerase family A member 4)
- F2RL1 (F2R like trypsin receptor 1)
- SNRPD1 (small nuclear ribonucleoprotein D1 polypeptide)
- TOX2 (TOX high mobility group box family member 2)
- LMOD1 (leiomodin 1)
- CDKN1A (cyclin dependent kinase inhibitor 1A)
- CLTCL1 (clathrin heavy chain like 1)
- CD82 (CD82 molecule)
- ATPSCKMT (ATP synthase c subunit lysine N-methyltransferase)
- TMEM59 (transmembrane protein 59)
- ZCCHC24 (zinc finger CCHC-type containing 24)
